Harringtonine_A-172
Homo sapiens, Harmonizome dataset Tahoe Therapeutics Tahoe 100M Perturbation Atlas

Harringtonine perturbation in A-172 cell line (Tahoe Therapeutics)

Set type: drug perturbation
Association: gene-drug perturbation associations by differential expression of gene following drug perturbation
Measurement: gene expression by RNA-seq

Increased expression (100):
- EGR1 (early growth response 1)
- MT2A (metallothionein 2A)
- TMSB10 (thymosin beta 10)
- AKAP12 (A-kinase anchoring protein 12)
- DCBLD2 (discoidin, CUB and LCCL domain containing 2)
- FBN1 (fibrillin 1)
- LOX (lysyl oxidase)
- CREB5 (cAMP responsive element binding protein 5)
- COL3A1 (collagen type III alpha 1 chain)
- CAVIN1 (caveolae associated protein 1)
- VIM (vimentin)
- JUN (Jun proto-oncogene, AP-1 transcription factor subunit)
- PLAT (plasminogen activator, tissue type)
- PPP1R15A (protein phosphatase 1 regulatory subunit 15A)
- CALM2 (calmodulin 2)
- KLF10 (KLF transcription factor 10)
- THBS2 (thrombospondin 2)
- GADD45B (growth arrest and DNA damage inducible beta)
- ERBB4 (erb-b2 receptor tyrosine kinase 4)
- AHNAK (AHNAK nucleoprotein)
- SQSTM1 (sequestosome 1)
- ERRFI1 (ERBB receptor feedback inhibitor 1)
- GAPDH (glyceraldehyde-3-phosphate dehydrogenase)
- ZFP36 (ZFP36 zinc finger CCCH-type)
- ANXA2 (annexin A2)
- SERPINE1 (serpin family E member 1)
- NAV1 (neuron navigator 1)
- STC1 (stanniocalcin 1)
- CXCL8 (C-X-C motif chemokine ligand 8)
- COL1A2 (collagen type I alpha 2 chain)
- ATF3 (activating transcription factor 3)
- CXCL3 (C-X-C motif chemokine ligand 3)
- CALM1 (calmodulin 1)
- TFPI (tissue factor pathway inhibitor)
- MT1X (metallothionein 1X)
- COL8A1 (collagen type VIII alpha 1 chain)
- HNRNPH1 (heterogeneous nuclear ribonucleoprotein H1)
- IER2 (immediate early response 2)
- SLC30A1 (solute carrier family 30 member 1)
- APP (amyloid beta precursor protein)
- HLA-B (major histocompatibility complex, class I, B)
- GLIS3 (GLIS family zinc finger 3)
- LOXL2 (lysyl oxidase like 2)
- EIF4G2 (eukaryotic translation initiation factor 4 gamma 2)
- MCL1 (MCL1 apoptosis regulator, BCL2 family member)
- KDM6B (lysine demethylase 6B)
- YWHAE (tyrosine 3-monooxygenase/tryptophan 5-monooxygenase activation protein epsilon)
- PTMA (prothymosin alpha)
- ZBTB10 (zinc finger and BTB domain containing 10)
- PTPRN2 (protein tyrosine phosphatase receptor type N2)
- SKIL (SKI like proto-oncogene)
- SDC4 (syndecan 4)
- SCD (stearoyl-CoA desaturase)
- ARL4C (ARF like GTPase 4C)
- LMNA (lamin A/C)
- PGK1 (phosphoglycerate kinase 1)
- ALCAM (activated leukocyte cell adhesion molecule)
- HMGB2 (high mobility group box 2)
- NFKBIA (NFKB inhibitor alpha)
- SERPINB6 (serpin family B member 6)
- DEPP1 (DEPP autophagy regulator 1)
- PSD3 (pleckstrin and Sec7 domain containing 3)
- H3-3B (H3.3 histone B)
- HDAC9 (histone deacetylase 9)
- DENND4A (DENN domain containing 4A)
- NUCKS1 (nuclear casein kinase and cyclin dependent kinase substrate 1)
- CLSTN2 (calsyntenin 2)
- ARL6IP1 (ARL6 interacting reticulophagy regulator 1)
- HNRNPU (heterogeneous nuclear ribonucleoprotein U)
- HNRNPA2B1 (heterogeneous nuclear ribonucleoprotein A2/B1)
- TMSB4X (thymosin beta 4 X-linked)
- ASPH (aspartate beta-hydroxylase)
- ZC3HAV1 (zinc finger CCCH-type containing, antiviral 1)
- ADAMTS6 (ADAM metallopeptidase with thrombospondin type 1 motif 6)
- SERPINE2 (serpin family E member 2)
- NFKBIZ (NFKB inhibitor zeta)
- ARL15 (ARF like GTPase 15)
- HLA-E (major histocompatibility complex, class I, E)
- VCL (vinculin)
- CTSB (cathepsin B)
- WWTR1 (WW domain containing transcription regulator 1)
- SPAG9 (sperm associated antigen 9)
- CEP112 (centrosomal protein 112)
- IRF2BP2 (interferon regulatory factor 2 binding protein 2)
- TM4SF1 (transmembrane 4 L six family member 1)
- ARF1 (ARF GTPase 1)
- TPT1 (tumor protein, translationally-controlled 1)
- ITGBL1 (integrin subunit beta like 1)
- IFITM3 (interferon induced transmembrane protein 3)
- RPS3 (ribosomal protein S3)
- NEK7 (NIMA related kinase 7)
- CHRM3 (cholinergic receptor muscarinic 3)
- ADM (adrenomedullin)
- SLC5A3 (solute carrier family 5 member 3)
- CCL20 (C-C motif chemokine ligand 20)
- PLOD2 (procollagen-lysine,2-oxoglutarate 5-dioxygenase 2)
- BACE2 (beta-secretase 2)
- S100A11 (S100 calcium binding protein A11)
- AHNAK2 (AHNAK nucleoprotein 2)
- NR1D2 (nuclear receptor subfamily 1 group D member 2)

Decreased expression (100):
- SPARC (secreted protein acidic and cysteine rich)
- KCNMA1 (potassium calcium-activated channel subfamily M alpha 1)
- TRIO (trio Rho guanine nucleotide exchange factor)
- ABCA1 (ATP binding cassette subfamily A member 1)
- PALM2AKAP2 (PALM2 and AKAP2 fusion)
- ZFP36L1 (ZFP36 like 1 zinc finger CCCH-type)
- P4HB (prolyl 4-hydroxylase subunit beta)
- DLG1 (discs large MAGUK scaffold protein 1)
- GBE1 (1,4-alpha-glucan branching enzyme 1)
- CDH13 (cadherin 13)
- NDRG1 (N-myc downstream regulated 1)
- TIMP2 (TIMP metallopeptidase inhibitor 2)
- MSI2 (musashi RNA binding protein 2)
- RND3 (Rho family GTPase 3)
- SLC39A11 (solute carrier family 39 member 11)
- HSP90B1 (heat shock protein 90 beta family member 1)
- PRKAG2 (protein kinase AMP-activated non-catalytic subunit gamma 2)
- PBX3 (PBX homeobox 3)
- DCLK2 (doublecortin like kinase 2)
- CCND1 (cyclin D1)
- MAP1B (microtubule associated protein 1B)
- EGFR (epidermal growth factor receptor)
- P4HA1 (prolyl 4-hydroxylase subunit alpha 1)
- CSF1 (colony stimulating factor 1)
- ETS1 (ETS proto-oncogene 1, transcription factor)
- FOSL1 (FOS like 1, AP-1 transcription factor subunit)
- IFIT3 (interferon induced protein with tetratricopeptide repeats 3)
- PARP14 (poly(ADP-ribose) polymerase family member 14)
- CD109 (CD109 molecule)
- PDIA3 (protein disulfide isomerase family A member 3)
- CD44 (CD44 molecule (IN blood group))
- IARS1 (isoleucyl-tRNA synthetase 1)
- NAV2 (neuron navigator 2)
- RBMS3 (RNA binding motif single stranded interacting protein 3)
- GARS1 (glycyl-tRNA synthetase 1)
- COPA (coat protein complex I subunit alpha)
- IFIT2 (interferon induced protein with tetratricopeptide repeats 2)
- ADAM9 (ADAM metallopeptidase domain 9)
- GADD45A (growth arrest and DNA damage inducible alpha)
- ZNF292 (zinc finger protein 292)
- BIRC3 (baculoviral IAP repeat containing 3)
- ADAM17 (ADAM metallopeptidase domain 17)
- DDX60 (DExD/H-box helicase 60)
- NIBAN1 (niban apoptosis regulator 1)
- DDX60L (DExD/H-box 60 like)
- RPS6KA2 (ribosomal protein S6 kinase A2)
- SOD2 (superoxide dismutase 2)
- GOLGA4 (golgin A4)
- DRAM1 (DNA damage regulated autophagy modulator 1)
- ITGA5 (integrin subunit alpha 5)
- ZMIZ1 (zinc finger MIZ-type containing 1)
- INSIG1 (insulin induced gene 1)
- MSN (moesin)
- TNFAIP3 (TNF alpha induced protein 3)
- ULK1 (unc-51 like autophagy activating kinase 1)
- NEDD4 (NEDD4 E3 ubiquitin protein ligase)
- PLK2 (polo like kinase 2)
- ABI3BP (ABI family member 3 binding protein)
- MBNL2 (muscleblind like splicing regulator 2)
- RUNX1 (RUNX family transcription factor 1)
- IFIH1 (interferon induced with helicase C domain 1)
- PDIA6 (protein disulfide isomerase family A member 6)
- LRRFIP1 (LRR binding FLII interacting protein 1)
- PIK3C2A (phosphatidylinositol-4-phosphate 3-kinase catalytic subunit type 2 alpha)
- HSPA9 (heat shock protein family A (Hsp70) member 9)
- IL7R (interleukin 7 receptor)
- RSAD2 (radical S-adenosyl methionine domain containing 2)
- GFPT1 (glutamine--fructose-6-phosphate transaminase 1)
- AFF3 (ALF transcription elongation factor 3)
- GTF2IRD1 (GTF2I repeat domain containing 1)
- RNMT (RNA guanine-7 methyltransferase)
- L1CAM (L1 cell adhesion molecule)
- BIRC6 (baculoviral IAP repeat containing 6)
- NCOR2 (nuclear receptor corepressor 2)
- ZNFX1 (zinc finger NFX1-type containing 1)
- GBP1 (guanylate binding protein 1)
- IRF1 (interferon regulatory factor 1)
- SRGN (serglycin)
- SPIRE1 (spire type actin nucleation factor 1)
- CDK6 (cyclin dependent kinase 6)
- HILPDA (hypoxia inducible lipid droplet associated)
- ERO1A (endoplasmic reticulum oxidoreductase 1 alpha)
- COL5A1 (collagen type V alpha 1 chain)
- RFX2 (regulatory factor X2)
- SLC7A5 (solute carrier family 7 member 5)
- ANKRD11 (ankyrin repeat domain 11)
- SAMD9 (sterile alpha motif domain containing 9)
- POTEF (POTE ankyrin domain family member F)
- SLC25A37 (solute carrier family 25 member 37)
- LCOR (ligand dependent nuclear receptor corepressor)
- USP34 (ubiquitin specific peptidase 34)
- EGLN1 (egl-9 family hypoxia inducible factor 1)
- GDF15 (growth differentiation factor 15)
- LIMS1 (LIM zinc finger domain containing 1)
- HS3ST3A1 (heparan sulfate-glucosamine 3-sulfotransferase 3A1)
- FGF13 (fibroblast growth factor 13)
- ANKRD1 (ankyrin repeat domain 1)
- CALR (calreticulin)
- TAPBP (TAP binding protein)
- TNIP1 (TNFAIP3 interacting protein 1)
